Organism: Homo sapiens
Source: Harmonizome dataset LINCS L1000 CMAP Signatures of Differentially Expressed Genes for Small Molecules
Set type: small molecule perturbation
Association: gene-small molecule associations by differential expression of gene following small molecule perturbation
Measurement: gene expression by L1000 assay

Increased expression (25):
- HSPA6 (heat shock protein family A (Hsp70) member 6)
- HMOX1 (heme oxygenase 1)
- MT1M (metallothionein 1M)
- NPTX1 (neuronal pentraxin 1)
- LGALS3 (galectin 3)
- PERP (p53 apoptosis effector related to PMP22)
- AKR1C1 (aldo-keto reductase family 1 member C1)
- MAOA (monoamine oxidase A)
- TXNRD1 (thioredoxin reductase 1)
- CA2 (carbonic anhydrase 2)
- HSPH1 (heat shock protein family H (Hsp110) member 1)
- SH3YL1 (SH3 and SYLF domain containing 1)
- HSPA1A (heat shock protein family A (Hsp70) member 1A)
- SYBU (syntabulin)
- RPS4Y1 (ribosomal protein S4 Y-linked 1)
- HBB (hemoglobin subunit beta)
- CD163 (CD163 molecule)
- NQO1 (NAD(P)H quinone dehydrogenase 1)
- AKR1C2 (aldo-keto reductase family 1 member C2)
- ETS2 (ETS proto-oncogene 2, transcription factor)
- DAB2 (DAB adaptor protein 2)
- AKR1C3 (aldo-keto reductase family 1 member C3)
- MAFB (MAF bZIP transcription factor B)
- 1060P11.3
- NVL (nuclear VCP like)

Decreased expression (21):
AKT3, GPRC5A, KRT7, PNMA2, RRS1, PLAT, NID2, LCN2, INHBA, TM4SF1, RGS2, CILP, MEOX2, CNN3, SMARCA1, LMCD1, MDFIC, MLPH, FMO2, PTGDS, SRC

Gene set: BRD-K20914082_1,2-dimethyl (3R)-4-oxo-3-(propan-2-yl)-3-(thiophen-3-yl)-1,2-diazetidine-1,2-dicarboxylate_A375_6.0_h_10.0_um
